Gene list: CRCGN015_MCF10A.WT.HP_24H:O05
Species: Homo sapiens
Database: Harmonizome dataset Carcinogenome Chemical Perturbation Carcinogenicity Signatures
Description: UnTrt perturbation at 24 h in MCF10A.WT.HP (Carcinogenome)
Set type: small molecule perturbation
Association: gene-small molecule perturbation associations by differential expression of gene following small molecule perturbation
Measurement: gene expression by L1000 assay

Increased expression (46):
FGFR4 WIF1 SPAG4 CARMIL1 MEF2C UGT8 RELB PRR7 KATNA1 NOTCH1 MAP7 PLA2G15 MBNL1 KCNN2 DSCC1 SLC37A4 BAMBI MPC1 OPA3 CTPS2 MNAT1 MCM9 NKRF HOXA10-HOXA9 PDCL3
ACAA1 MYH3 NUS1 PEX7 TEX14 ANO10 HIPK3 CCDC6 GOLT1B CD200 PZP TBX2 CLCN5 TMEM51 RIDA SLC3A1 FAR2 ZNF239 PPFIA4 RMND1 YAF2

Decreased expression (35):
UBE3C, GDF15, BASP1, RNF167, PFN1, KIF20A, NGRN, CDC25B, MSMO1, WASHC4, HMGCS1, CCNB1, DNAJA3, CD58, CTDSP1, G3BP1, GREB1L, ACADVL, ATG2A, GLI3, PER3, CD320, SERPINB8, ADH5, IFRD2,
APBB3, FAM3A, IL36G, CENPO, EIF4EBP3, TKT, EXTL2, SHC2, KCTD17, CBX4
